# trichostatin A-6874

Organism: Homo sapiens
Source: Harmonizome dataset CMAP Signatures of Differentially Expressed Genes for Small Molecules
Set type: small molecule perturbation
Association: gene-small molecule associations by differential expression of gene following small molecule perturbation
Measurement: gene expression by microarray

Increased expression (99):
- SLC17A7 (solute carrier family 17 member 7)
- PSMB9 (proteasome 20S subunit beta 9)
- PLLP (plasmolipin)
- PDLIM5 (PDZ and LIM domain 5)
- BAIAP2 (BAR/IMD domain containing adaptor protein 2)
- FABP4 (fatty acid binding protein 4)
- MMP10 (matrix metallopeptidase 10)
- PLCG2 (phospholipase C gamma 2)
- CEP68 (centrosomal protein 68)
- TUFT1 (tuftelin 1)
- OASL (2'-5'-oligoadenylate synthetase like)
- SYT1 (synaptotagmin 1)
- ZNF277 (zinc finger protein 277)
- CDKN1A (cyclin dependent kinase inhibitor 1A)
- INSIG1 (insulin induced gene 1)
- STC1 (stanniocalcin 1)
- RTL10 (retrotransposon Gag like 10)
- DENND3 (DENN domain containing 3)
- TJP3 (tight junction protein 3)
- ISYNA1 (inositol-3-phosphate synthase 1)
- SERPINI1 (serpin family I member 1)
- NFKBIB (NFKB inhibitor beta)
- NHERF1 (NHERF family PDZ scaffold protein 1)
- SPTAN1 (spectrin alpha, non-erythrocytic 1)
- TXNIP (thioredoxin interacting protein)
- SKI (SKI proto-oncogene)
- IRF6 (interferon regulatory factor 6)
- EPPK1 (epiplakin 1)
- SQSTM1 (sequestosome 1)
- B3GNT2 (UDP-GlcNAc:betaGal beta-1,3-N-acetylglucosaminyltransferase 2)
- RND1 (Rho family GTPase 1)
- ABAT (4-aminobutyrate aminotransferase)
- NEAT1 (nuclear paraspeckle assembly transcript 1)
- SYT11 (synaptotagmin 11)
- MLF1 (myeloid leukemia factor 1)
- MSX2 (msh homeobox 2)
- PDE4DIP (phosphodiesterase 4D interacting protein)
- RAB11FIP1 (RAB11 family interacting protein 1)
- SYTL2 (synaptotagmin like 2)
- DUSP1 (dual specificity phosphatase 1)
- AQP3 (aquaporin 3 (Gill blood group))
- GK (glycerol kinase)
- ANGPTL4 (angiopoietin like 4)
- IL1RAP (interleukin 1 receptor accessory protein)
- STK17B (serine/threonine kinase 17b)
- PPFIBP1 (PPFIB scaffold protein 1)
- EPHB3 (EPH receptor B3)
- CFAP69 (cilia and flagella associated protein 69)
- CA5B (carbonic anhydrase 5B)
- HOXA1 (homeobox A1)
- DUSP10 (dual specificity phosphatase 10)
- RAB8B (RAB8B, member RAS oncogene family)
- VAMP1 (vesicle associated membrane protein 1)
- GFOD2 (Gfo/Idh/MocA-like oxidoreductase domain containing 2)
- C1QL1 (complement C1q like 1)
- ROM1 (retinal outer segment membrane protein 1)
- SLC30A1 (solute carrier family 30 member 1)
- ASMTL (acetylserotonin O-methyltransferase like)
- KIF5C (kinesin family member 5C)
- TNFRSF10B (TNF receptor superfamily member 10b)
- PEX16 (peroxisomal biogenesis factor 16)
- AVPI1 (arginine vasopressin induced 1)
- CTH (cystathionine gamma-lyase)
- CORO1A (coronin 1A)
- PLA2G15 (phospholipase A2 group XV)
- TUBB2B (tubulin beta 2B class IIb)
- PRDM2 (PR/SET domain 2)
- SPOCK3 (SPARC (osteonectin), cwcv and kazal like domains proteoglycan 3)
- MBD1 (methyl-CpG binding domain protein 1)
- DPF3 (double PHD fingers 3)
- CCN2 (cellular communication network factor 2)
- F3 (coagulation factor III, tissue factor)
- RGL1 (ral guanine nucleotide dissociation stimulator like 1)
- SLC23A2 (solute carrier family 23 member 2)
- TNFSF9 (TNF superfamily member 9)
- DALRD3 (DALR anticodon binding domain containing 3)
- CRISPLD2 (cysteine rich secretory protein LCCL domain containing 2)
- MAPT (microtubule associated protein tau)
- SERPINE1 (serpin family E member 1)
- UBE2H (ubiquitin conjugating enzyme E2 H)
- CEP112 (centrosomal protein 112)
- ATP11A (ATPase phospholipid transporting 11A)
- CCN1 (cellular communication network factor 1)
- BMAL1 (basic helix-loop-helix ARNT like 1)
- SLC2A8 (solute carrier family 2 member 8)
- DNAJB1 (DnaJ heat shock protein family (Hsp40) member B1)
- RAI2 (retinoic acid induced 2)
- GUCY1B1 (guanylate cyclase 1 soluble subunit beta 1)
- AGTR1 (angiotensin II receptor type 1)
- URB1 (URB1 ribosome biogenesis factor)
- ACSBG1 (acyl-CoA synthetase bubblegum family member 1)
- GADD45B (growth arrest and DNA damage inducible beta)
- IL11 (interleukin 11)
- BAMBI (BMP and activin membrane bound inhibitor)
- DBP (D-box binding PAR bZIP transcription factor)
- HSPA2 (heat shock protein family A (Hsp70) member 2)
- ENTPD3 (ectonucleoside triphosphate diphosphohydrolase 3)
- MAP2 (microtubule associated protein 2)
- PCDH9 (protocadherin 9)

Decreased expression (100):
ACTR3B, ADNP, AFAP1, ARHGEF5, ARSJ, BAG2, BCAR3, BHLHE41, C10orf88, C1orf216, CASD1, CBR3, CDT1, CHKB, CTCF, CUL1, CUTC, DEPDC1, DRAM1, E2F8, EOGT, ERAP2, FADD, FAM114A2, FAM169A,
FJX1, FOSL1, FOXA1, GPR87, GUCY1A1, HAS2, HEATR3, HGSNAT, HMG20A, HMGA2, IL7R, INHBB, INTS14, KBTBD4, KEAP1, LIF, LMNB1, LPAR1, LRIF1, LUC7L2, MANSC1, MEPCE, MMACHC, MSL1, NDC80,
NMI, NRIP1, NTSR1, NUDT13, NUP62, OPA3, PARP12, PLAU, PLPP3, POLL, PPRC1, PTPN9, RBM4B, RIN2, RPRD2, SERPINH1, SETD1B, SIDT1, SIM2, SKA1, SLC35C1, SMAGP, SMPDL3A, SPHK1, SRSF4,
STBD1, SYNPO, TACO1, TBL1XR1, TLCD3A, TOE1, TOR3A, TRAF5, TRIB3, TRIM13, TRIM5, TRIM8, TRMT2A, USP21, VEGFC, VPS54, WDR82, WNT7A, ZBED1, ZC3H4, ZNF112, ZNF32, ZNF532, ZNF573, ZZZ3
